# Up-regulated Genes Overlapping Between PRC2 KO At 3 Mon And HD Mouse Models PMID27526204

Organism: Homo sapiens
Source: Enrichr library HDSigDB Human 2021
Set type: gene signatures collected for Huntington's disease research
Resource: https://www.hdinhd.org/

Genes (15):
CNMD, HOXD8, VGLL2, GPR101, CDC50B, WT1, TAL1, DSP, INSYN2B, TWIST1, ONECUT2, POU4F1, CDKN2A, HOXC4, SFMBT2

Study: PMID:27526204
